Organism: Homo sapiens
Source: Enrichr library HDSigDB Human 2021
Set type: gene signatures collected for Huntington's disease research
Resource: https://www.hdinhd.org/

Genes (142):
- ABCA1 (ATP binding cassette subfamily A member 1)
- ACY3 (aminoacylase 3)
- ADGRG1 (adhesion G protein-coupled receptor G1)
- ADGRL2 (adhesion G protein-coupled receptor L2)
- AFF4 (ALF transcription elongation factor 4)
- AKAP12 (A-kinase anchoring protein 12)
- ALDH1L2 (aldehyde dehydrogenase 1 family member L2)
- ANXA5 (annexin A5)
- ARMCX1 (armadillo repeat containing X-linked 1)
- ARMCX5-GPRASP2 (ARMCX5-GPRASP2 readthrough)
- ATXN1 (ataxin 1)
- B2M (beta-2-microglobulin)
- BBX (BBX high mobility group box domain containing)
- BCAS1 (brain enriched myelin associated protein 1)
- BST2 (bone marrow stromal cell antigen 2)
- CD200 (CD200 molecule)
- CHDH (choline dehydrogenase)
- CNTNAP1 (contactin associated protein 1)
- COX7A1 (cytochrome c oxidase subunit 7A1)
- CTSS (cathepsin S)
- CXCL14 (C-X-C motif chemokine ligand 14)
- DDX60 (DExD/H-box helicase 60)
- DGKK (diacylglycerol kinase kappa)
- DOCK9 (dedicator of cytokinesis 9)
- DUSP3 (dual specificity phosphatase 3)
- EIF2AK2 (eukaryotic translation initiation factor 2 alpha kinase 2)
- ELOVL2 (ELOVL fatty acid elongase 2)
- EPS8L1 (EPS8 signaling adaptor L1)
- ERAP1 (endoplasmic reticulum aminopeptidase 1)
- ETV1 (ETS variant transcription factor 1)
- ETV4 (ETS variant transcription factor 4)
- EWSR1 (EWS RNA binding protein 1)
- FKBP1A (FKBP prolyl isomerase 1A)
- FKBP1C (FKBP prolyl isomerase family member 1C)
- FUS (FUS DNA/RNA binding protein)
- GBP4 (guanylate binding protein 4)
- GBP7 (guanylate binding protein 7)
- GINS2 (GINS complex subunit 2)
- GPR179 (G protein-coupled receptor 179)
- GPRASP1 (G protein-coupled receptor associated sorting protein 1)
- GPRASP2 (G protein-coupled receptor associated sorting protein 2)
- GTF2A1 (general transcription factor IIA subunit 1)
- HDX (highly divergent homeobox)
- HERC6 (HECT and RLD domain containing E3 ubiquitin protein ligase family member 6)
- HIVEP2 (HIVEP zinc finger 2)
- HR (HR lysine demethylase and nuclear receptor corepressor)
- HSP90AA1 (heat shock protein 90 alpha family class A member 1)
- HSP90AA4P (heat shock protein 90 alpha family class A member 4, pseudogene)
- HSP90AB1 (heat shock protein 90 alpha family class B member 1)
- HSP90AB3P (heat shock protein 90 alpha family class B member 3, pseudogene)
- IFI27 (interferon alpha inducible protein 27)
- IFI27L1 (interferon alpha inducible protein 27 like 1)
- IFI27L2 (interferon alpha inducible protein 27 like 2)
- IFI44 (interferon induced protein 44)
- IFIH1 (interferon induced with helicase C domain 1)
- IFIT1 (interferon induced protein with tetratricopeptide repeats 1)
- IFIT1B (interferon induced protein with tetratricopeptide repeats 1B)
- IFIT2 (interferon induced protein with tetratricopeptide repeats 2)
- IFIT3 (interferon induced protein with tetratricopeptide repeats 3)
- IFITM1 (interferon induced transmembrane protein 1)
- IFITM2 (interferon induced transmembrane protein 2)
- IFITM3 (interferon induced transmembrane protein 3)
- INKA2 (inka box actin regulator 2)
- INTS6L (integrator complex subunit 6 like)
- IRF7 (interferon regulatory factor 7)
- IRF9 (interferon regulatory factor 9)
- IRGM (immunity related GTPase M)
- ISG15 (ISG15 ubiquitin like modifier)
- ITGAV (integrin subunit alpha V)
- ITPR2 (inositol 1,4,5-trisphosphate receptor type 2)
- JAM2 (junctional adhesion molecule 2)
- LGALS9 (galectin 9)
- LGALS9B (galectin 9B)
- LGALS9C (galectin 9C)
- LY6E (lymphocyte antigen 6 family member E)
- MED13 (mediator complex subunit 13)
- MEG8 (maternally expressed 8, small nucleolar RNA host gene)
- MX1 (MX dynamin like GTPase 1)
- MX2 (MX dynamin like GTPase 2)
- NCOA2 (nuclear receptor coactivator 2)
- NFAT5 (nuclear factor of activated T cells 5)
- OAS2 (2'-5'-oligoadenylate synthetase 2)
- OASL2P (2'-5' oligoadenylate synthetase like 2, pseudogene)
- OTUD7B (OTU deubiquitinase 7B)
- OXSR1 (oxidative stress responsive kinase 1)
- PAFAH1B3 (platelet activating factor acetylhydrolase 1b catalytic subunit 3)
- PARP12 (poly(ADP-ribose) polymerase family member 12)
- PARP14 (poly(ADP-ribose) polymerase family member 14)
- PCDH15 (protocadherin related 15)
- PCDH17 (protocadherin 17)
- PDE1A (phosphodiesterase 1A)
- PEG3 (paternally expressed 3)
- POLR2A (RNA polymerase II subunit A)
- PROB1 (proline rich basic protein 1)
- PSAT1 (phosphoserine aminotransferase 1)
- PTPRJ (protein tyrosine phosphatase receptor type J)
- RAB31 (RAB31, member RAS oncogene family)
- RBM28 (RNA binding motif protein 28)
- RESP18 (regulated endocrine specific protein 18)
- RNF213 (ring finger protein 213)
- RSAD2 (radical S-adenosyl methionine domain containing 2)
- RTP4 (receptor transporter protein 4)
- SCN2A (sodium voltage-gated channel alpha subunit 2)
- SCN2B (sodium voltage-gated channel beta subunit 2)
- SEPTIN2 (septin 2)
- SETD7 (SET domain containing 7, histone lysine methyltransferase)
- SGTB (small glutamine rich tetratricopeptide repeat co-chaperone beta)
- SLC12A6 (solute carrier family 12 member 6)
- SLFN11 (schlafen family member 11)
- SLFN13 (schlafen family member 13)
- SP100 (SP100 nuclear body protein)
- SP140 (SP140 nuclear body protein)
- SP140L (SP140 like nuclear body protein)
- SPATA31F1 (SPATA31 subfamily F member 1)
- SPATA31F2P (SPATA31 subfamily F member 2, pseudogene)
- SPTBN1 (spectrin beta, non-erythrocytic 1)
- ST8SIA3 (ST8 alpha-N-acetyl-neuraminide alpha-2,8-sialyltransferase 3)
- STAT1 (signal transducer and activator of transcription 1)
- STAT2 (signal transducer and activator of transcription 2)
- STIP1 (stress induced phosphoprotein 1)
- TCERG1 (transcription elongation regulator 1)
- TENM3 (teneurin transmembrane protein 3)
- TET2 (tet methylcytosine dioxygenase 2)
- TGFB3 (transforming growth factor beta 3)
- THSD7A (thrombospondin type 1 domain containing 7A)
- TMC3 (transmembrane channel like 3)
- TMEM132C (transmembrane protein 132C)
- TMEM132D (transmembrane protein 132D)
- TMEM255A (transmembrane protein 255A)
- TMPRSS5 (transmembrane serine protease 5)
- TRAF3 (TNF receptor associated factor 3)
- TRAK2 (trafficking kinesin protein 2)
- TRIM25 (tripartite motif containing 25)
- TRIM56 (tripartite motif containing 56)
- TRMT2B (tRNA methyltransferase 2B)
- UNC13A (unc-13 homolog A)
- USP18 (ubiquitin specific peptidase 18)
- USP41P (ubiquitin specific peptidase 41, pseudogene)
- VWA5A (von Willebrand factor A domain containing 5A)
- XAF1 (XIAP associated factor 1)
- XDH (xanthine dehydrogenase)
- ZKSCAN2 (zinc finger with KRAB and SCAN domains 2)

Gene list: Genes Up-Regulated In Inferior Olive Of 12 Week Old Atxn1[154Q/2Q] Vs WT GSE122099
Study: GSE122099
